Set: GSE202434,GSE202438 12 V 1 TALAZOPARIB HUMAN
Species: Homo sapiens
Database: Enrichr library RummaGEO DrugPerturbations 2025
Study: GSE202434, GSE202438
Set type: genes differentially expressed after treatment with a drug or compound
Resource: https://rummageo.com/

Up-regulated or higher (595):
SRSF7, GDF10, DUSP12, SNX3, C3orf52, ACOT13, PLS3, TOMM6, MYL6, RACGAP1, SNF8, ZNF229, SLC66A3, EHD4, TTK, VRK2, RTKN2, PPP2R1B, CDKN2C, PON2, ENPP4, ALDH1A3, FNIP2, SLC60A2, SDCBP,
KRT18, MTCL1, COPS3, PLK2, LDHB, MED29, PIP4P2, ADGRG6, MYO5C, TMEM18, ACOT12, TMEM41A, ARL6IP1, TCF19, SH3BP4, RPS26, VPS29, SIRAL1, SLC26A2, CLIC1, IDH2, ATL3, TMEM106C, EZR, LACTB2,
CACNA1G, LAGE3, MRPL15, PPP4R4, DDAH1, ANKRD33B, SPATS2L, MICAL2, CETN2, ATP5PD, MYH10, ZNF354C, CAV1, HOXC9, GP6, H3-3B, PEAK1, COPS5, ZNF43, DTNB, HJURP, MYPN, PLS1, VSTM1, TYMS,
IGF2BP1, ETS1, HMGN1, SDK1, HOXB4, COX7A2, POLA2, ECHDC1, RER1, PDZD11, MTFR1L, KIF24, FRMD8, HAS3, MCM4, ALS2, ORMDL2, FASN, WBP1L, ZDHHC6, FBXO27, SERINC1, TCEAL1, CDC42SE2, PANX1,
SNX7, BPGM, CHLSN, HAT1, ZNF117, IFIT2, SBDS, EXO5, FHL2, ERAP2, GPRC5A, FBXO5, CLDN1, TM7SF2, MLH1, ZNF354A, ASCC1, RAD51AP1, CRK, KIF23, APLP2, ATP8B3, HBEGF, MTCH2, RAB18,
COMMD6, AFAP1L2, EOMES, SYNJ2, DDX50, ATP5MG, DNAJC9, TIMM10B, SMAD3, HIKESHI, SYT1, GLYAT, MSLN, CALCOCO2, UBE2Z, NFKBIA, MRPL20, POLH, NUSAP1, IMPA1, CAPZB, SLN, PCDHAC2, NDUFB4, MMP28,
CENPI, B2M, HMGA2, ELOVL2, PTPRJ, TSPAN15, ENC1, WDR11, ATG4A, MRPS16, ZWINT, CNDP2, CHUK, YWHAH, AADAT, ELOVL5, TRIM5, CCL2, NXPH2, BMP5, BICDL1, ZNF546, F2RL1, TSPAN13, YWHAQ,
SNAP91, FOXC2, LAMTOR1, TIMM50, OSTM1, KCNMA1, COXFA4, TMEM14C, CPEB4, ZDHHC4, TIMM23, S100A6, CENPW, PGM3, MMP16, PAX2, SDC4, MMP2, RRP36, NFKBIE, SYCP2, FKBP1B, ZNF585B, VBP1, FBXO17,
GSTO1, NAV2, COL5A2, PSMC4, UPP1, HNRNPF, DDAH2, CSRP2, OCRL, OAT, STAC, ZNF570, DNAJB11, TSPAN5, CXCL1, MFSD11, AFDN, ANXA4, HNRNPL, B3GNT7, KPNA1, CTPS1, CHEK1, GTF3A, GNB1,
DDIAS, PDE5A, E2F8, SAR1A, DZIP3, PSMD2, EFHC1, VAX1, LMAN2L, JAM3, TMEM14B, GNB5, FADS2, GTF3C6, MICOS10, RPP40, SLC35B3, GDE1, DKK3, TRO, PERP, UQCRFS1, LYRM2, FAM120B, ZNF780B,
TAF12, TMX2, RIPK4, LYST, VPS52, SLC29A1, ROBO1, PCYT2, ITGB1, GPRIN2, STAT3, S100A4, DYNLT2B, EPB41L4B, RIPK1, GNA12, FIGNL1, RAB11A, PPFIA1, MLF1, MBOAT1, TM2D3, ANAPC16, CENPX, PLAC8,
NIT2, OCLN, SMIM14, KIFC1, CHMP2A, ATG5, FRMD6, SLC37A3, ARL6IP6, RPF2, TNFRSF11A, C6orf89, CIB2, SRSF2, ERLIN1, ARSJ, SEC22A, TRNP1, MOB2, NEMP1, CNKSR3, IGFBP7, NGRN, HELLS, GSTM3,
EOLA2, RIPPLY2, CCN2, H2AZ1, WWC2, NCAPG2, RAP2C, MEA1, LSG1, JUN, SOCS2, LOXL1, FBXO10, NDUFA6, KAT2B, TMEM87A, ETS2, MELK, ARPC3, PADI2, DECR1, IFIT1, TBC1D8, NUP153, NUP98,
CRY1, FAM111A, VMA12, RIPOR3, APLP1, TRAM2, SERPINE1, CEP85, CENPVL3, PBX3, TRIO, LAPTM4A, TP53I3, SLBP, SPECC1, TGFBI, NIPA1, PRPS1L1, ATG16L1, COX17, SLC25A35, MTO1, AAGAB, CXADR, TXNRD1,
UBE2A, PSMD13, KIF20B, HOXB6, BRMS1L, CTBS, YKT6, MCM3, CTTN, GTF2H5, RAB5IF, NCAPG, TLCD1, CHST3, A4GNT, SEC14L1, BASP1, LPAR1, RIGI, NKAIN2, GRIN2A, FANCA, PXDC1, PLAU, PATE2,
TBCB, C1orf174, SLC38A1, MYL12A, TEX30, MYL12B, TMEM258, DENND10, SLC35A5, ST6GALNAC2, PAF1, SELENOT, RFLNB, PCLAF, CDPF1, TMEM9B, NTAN1, SGO2, KIAA0319, FAABTP, SYNM, ARHGEF6, NFKB2, ASXL1, REEP5,
EMB, BUB3, FANK1, CORO6, HSBP1, ZNF365, ID1, CDH2, RNF185, ADAM19, VCL, HMGN2, PTTG1IP, UFD1, MAGED2, BUB1, CEP55, CDCA7, B3GNT5, KCTD7, CD59, HMOX1, NAT8, BAIAP2L1, ZUP1,
NBPF1, NFYA, EID2B, ANXA5, SFTPA2, RBM24, HNRNPH2, TAF10, ASAP1, USPL1, GRK3, CD164, ABHD2, TRPC1, TFPI2, MDH1, DYNLT1, TRAF1, WEE1, ZNF518B, SNX9, MAPK11, CCDC150, CHFR, TOMM5,
DIRAS1, PTPN3, ITM2B, MALL, SOD2, MMS22L, TIAM2, HPS1, HIF1AN, TPM1, M6PR, CFH, TM4SF1, REXO5, CDC6, SPINT2, STAT5B, DLL3, ATP6V1E1, POLE2, CCNDBP1, RNF181, NCOA4, ANXA2, PIGV,
ADORA2B, RNF128, COPS8, BMAL2, POLK, FANCI, DAPK2, PSMC3IP, PPP3CA, ZNF429, RNF14, SYTL2, SPAG5, C1orf122, PPL, TMEM138, MYOF, STC2, CDKN2AIP, STMN1, SPDL1, MAGT1, BANF1, TBC1D15, NCEH1,
VPS8, AAMDC, ATP6V0E1, MSRB3, CRABP2, PTPRH, NT5C2, CCDC107, ARL4C, STOM, CCNE2, THSD4, KIF4A, PRSS23, DYNLL1, NT5E, HMGB2, DNAJC8, MREG, ERVK3-1, FAM204A, TMEM126B, EPC1, NAGA, C2CD3,
SGCB, TRIM6-TRIM34, GGH, RHPN2, GAB3, SIRT2, PRAME, BTN2A1, FARP1, PITHD1, DYRK1B, BAG3, FEN1, ANXA7, HSPA8, CYP27C1, GPC4, HECW2, EML1, GSTT1, ADRA1B, CALM2, SQOR, CHDH, RPP30,
C6orf47, FOXL2NB, TIMMDC1, TPX2, PCYT1A, CD9, FAM50A, TDRD7, ACTL6A, WDR76, ABHD11, TCEAL6, TM4SF18, ZDHHC14, ILK, TMLHE, COMMD2, MTOR, TNNT1, LXN, PCDH20, LAMC2, PTCHD3, PARK7, ZSCAN9,
CIP2A, DKK1, UTP6, RECQL, CLTA, C10orf88, CYP1B1, MAD2L1BP, E2F3, COL21A1, GCNT2, PLCE1, EEPD1, SOX21, C2orf76, LRRC28, SEPTIN10, ABR, OSBPL10, TMPRSS2

Down-regulated or lower (802):
AZIN2, FDFT1, ZEB2, TRIM2, GRB10, SLC1A5, KIZ, PGPEP1, AGAP3, CXCR4, KAT6B, SNX30, SETD1B, CEMIP, ALDH7A1, GGT7, RRBP1, SYT12, CNIH3, MAK16, PCNX1, CBR4, NES, KDM6B, GABRA3,
ELK4, RCC2, PHC2, TMEM183A, TMC6, PRKCA, PCDH7, ZNF609, LTBP3, IGFBP6, TBL1X, RPL3, RPSA, ANKS1A, NUMB, PACC1, MORC4, WARS2, MIA3, MFSD2A, PNPLA6, ALDOC, TNFRSF10B, PPY, PDK3,
CDK14, RPL32, RPL19, RASGRF2, NEK6, EIF3B, TFF3, SACK1F, NOL3, OXSR1, APOL3, HNRNPU, ADAM17, TANGO6, ADAM15, RNPEP, PDE2A, CHD3, POM121, ADNP, XPC, NR2F1, HLA-DRB5, CD177, DUSP5,
TENT5A, INPP4B, ACSS2, DNAJC6, PDCD4, LBR, HTRA1, CYB5D1, TMCC3, RFX7, PTPRG, SOX12, MAP3K5, LGR4, ADGRV1, STX16, CGREF1, UBE2O, GLB1, ABCA2, GPCPD1, NR2F2, RAPH1, NRIP1, CHMP7,
SUFU, TMEM94, PEBP1, NAV1, KPNA6, TRIB3, PRSS3, ERCC2, EEF1G, STRA6, NAA20, MLKL, PCNX2, BCAR3, MUC1, CCDC71L, CASP1, HOOK3, ZNF385D, ZNF703, TCIM, MMP1, LRATD2, TTLL11, DIXDC1,
HDAC4, DHX38, TTLL12, LTBP1, NUBPL, TFPI, YBX3, AK4, SERPINA3, CNOT7, AVPI1, YARS2, GAA, RBMXL1, SEMA3B, CDC25B, ARRDC4, ZNF175, DYRK2, BBX, CLUH, GNPAT, CD320, NR1H3, GPT2,
INSIG1, SNAPC4, GFOD1, C14orf132, MOAP1, CHD4, BTN3A2, CTHRC1, SIPA1L1, MTA1, PARP1, LGALS12, S1PR3, NDRG1, MIMS2, RNF144A, CSF1R, KDELR2, ZNF740, GLRX, TXLNG, SLC9A7, MYO10, GJA1, LRRTM1,
TPBG, RBM47, TARS2, DYNC2H1, EPHA3, ACTMAP, SLC2A1, BIN1, SNAP25, GLE1, XAB2, MAGEB17, RUMY3, CACNA2D1, CMBL, MAPK13, MEX3C, HSPD1, NPC1, NFIB, DEFB1, NOL4L, MXI1, SERPINB9, RHOBTB2,
EIF4B, HELZ, RDH10, DPYD, CXorf38, IER2, WDR3, RCN1, RPL10A, CCNB1IP1, ZFP64, GLG1, PALM2AKAP2, STYXL2, PCMTD2, EFNB1, PUS7, SRGAP2, ASIC1, PAIP2, EXOC3L2, HNRNPM, USP20, GLB1L2, P2RX5,
CYBRD1, KDM5B, CYB561, PLIN4, RAB3GAP2, UCKL1, CCDC88C, FBXO41, PIP4K2B, B4GALNT3, SPRY2, B4GALNT4, CCAR2, MTURN, VWA5A, NLRC5, CNOT6, BIRC7, SLC38A3, PODXL2, ADAM8, ZNF496, PDLIM5, SREBF1, PLIN2,
KRT7, SFT2D2, RPS6KA3, CAPN15, ADGRA3, NLE1, CIITA, ZNF792, ADGRE2, FLNC, FOXK1, CCDC43, CEACAM1, TRIB2, DOK7, LARS2, PRDX2, EXT1, ITGA2, NR5A2, ATRN, SLC6A6, UNC13A, CELSR3, AMOTL1,
CDH12, TCFL5, DNM1, RPL5, LSM14B, SCARB1, QSOX2, FASTKD5, TTC39C, MRPL13, ZKSCAN1, NSMF, DNMT3B, FAM171A1, CXCL16, LAMA4, KDSR, KATNB1, PGK1, PLTP, PTDSS1, CACNA2D4, MADD, LAMB1, REEP4,
SFXN3, TSPAN9, LPCAT1, SLC41A1, NAMPT, FOXO6, PSME1, ACVR2B, ABI2, ALDH1L2, MAGEA12, LARP1, POLR1B, C1D, TRAK1, LFNG, DNAJC22, FABP5, CP, PLOD3, RND3, FRMD4A, OTUD7B, THBD, ATP1A4,
TNFRSF11B, MYCBP2, LONP1, KIF13B, EPHA4, DDB1, TRIP6, PRDX5, ZCCHC24, FBXW2, ZP4, SPTBN2, DNAJA3, COASY, TRPM2, OXSM, CIC, DDHD2, DHX30, DDX27, WLS, LAPTM5, LARGE1, BHLHE41, TBKBP1,
PHGDH, SLC43A3, RPL13A, PTGFRN, MPP3, QSOX1, KANTR, DNAJC5, INCENP, BEND5, TRABD2B, CKAP4, CDS2, PDE4D, ANXA10, CCDC102B, ADAR, SCRIB, TRIM11, ZFYVE9, RPL14, MID1IP1, RNASEH2A, PRRC2C, THRA,
HNMT, SYNPR, FOXC1, STK35, MEX3A, ALDH2, ATP2A2, EIF4H, CREB3L2, GBP2, PRKCSH, SHMT2, TTC5, TMEM98, CDC42BPA, ARFGEF2, FAM89A, HOOK2, NAAA, POMK, KRI1, COL16A1, MARCHF9, KCNT2, ST3GAL5,
NOP53, TRAF5, PRPF8, FAR2, PM20D1, CDK12, TMEM192, GOT2, SYMPK, DDX18, SEMA6B, COL5A3, IFT172, ECSIT, COL6A3, LMTK2, EHD3, FZD1, SINHCAF, COLGALT1, DNAJA2, WASF3, P4HTM, CRTAC1, PLEKHA2,
RPL9, SLC12A8, CCNG2, DHTKD1, PDPK1, ABCB6, PLAT, SMARCA4, HERPUD1, COG2, SLC6A8, RRP1B, NUP205, AKT3, SRXN1, TMEM91, GPATCH8, RPL15, CD69, ATP6V0A1, PHLDA3, ASS1, PCED1B, RPL18, ARHGEF1,
DCBLD2, F5, EEIG2, QPRT, B4GALT5, ARHGAP18, ERCC5, CDC42BPB, DOCK6, DCAF10, IL20RA, RPL36, ADGRL1, FOSL2, AGO1, VGF, PPIF, FBRSL1, HECTD3, TXNIP, ALDH18A1, SCAF1, SERPINE2, AMER1, APOC1,
FOXO4, ASPNAT, IMPA2, AMPD2, OAF, PFKM, SIN3B, CTSL, SEL1L3, YTHDF1, PAQR5, GFPT2, RALGAPA2, LSM11, MFAP4, FMNL2, PRKX, GATA6, LAMA5, RNASET2, JAG1, EIF2S3, DPYSL3, POSTN, TMED8,
KLHDC10, SLC23A1, MYRF, COQ8A, ADGRL2, CDK18, SORCS2, SLC45A4, MKNK2, LYZ, PLXNB3, MOGAT3, CDCA7L, ELFN2, AGAP1, CNOT8, IRX3, MIDEAS, H6PD, LOX, MEST, GCNT1, MSI2, USP9X, TGFBR2,
WRNIP1, ZNF512B, EPHB6, DOCK11, EIF2AK4, ZMYND8, CLN8, INTS10, DLL1, KDM4B, BCAT1, CRLS1, UGT1A6, CDH6, SLC16A1, PTPRF, POC1B, TMEM168, PLAAT3, MINDY4, MPV17L, XRN2, FAXDC2, TEX101, UBE2L6,
FAM20C, CLEC1B, IGFBP3, TSC22D1, AGPAT3, DBT, ICAM5, RAB27B, EXOSC6, CEP41, TGFBR1, CNKSR3, CA12, COL4A5, BAZ2A, LTA4H, FERMT1, PLEKHO1, F3, ATG2B, GALNT18, SLC1A7, ADAMTSL4, DDIT4, MRGBP,
SETDB1, PLEKHA5, BHLHE40, PEX5, MYOM3, GID8, ILF3, EFTUD2, LRRC8D, CXCL6, NCKAP5, TGIF2, GPR15, LZTS2, MEIS2, LRP6, EEF2K, NUP210, CCNI, HLA-DRB1, RAI14, GSAP, SLC20A1, PFKFB4, ARL10,
SLC9A9, KAT6A, TOMM20, FKBP10, SNX27, RNF149, HNRNPA1, FKBP11, BAG1, AGPAT5, PPP1R26, TNNC1, PTPRE, CTNNB1, LOC102724023, SLC7A1, PLEK2, GNG11, FBXL20, EFNA3, TNIK, IP6K2, SNCG, EFNA5, SAPCD2,
TFR2, MTUS1, OSMR, HLA-DRB3, MAP4K4, RNASE7, ALDH6A1, LRP8, RPS6, IL7R, AFAP1, PNKD, HR, CEBPB, RMND5A, FYCO1, EDEM1, PTPRA, PRPS2, NEK9, PDE4B, MTSS2, LDLR, MAMDC2, ABITRAM,
PODXL, TNFRSF10D, REPS2, IGFBP4, DIDO1, DHX40, OBSL1, DYM, ASB13, TWNK, MCL1, BICRA, KDM5C, LAMC1, MRPS26, TNS2, SERPINF1, ATP2B4, RAP1GAP2, SCD, VDAC2, TBX3, NCOA3, IGF1R, CARMIL1,
ADGRB1, NHS, NNMT, RAB27A, ATP9A, OSBPL5, SIX2, SLC46A2, IARS2, DOLPP1, BDNF, COL1A2, TECPR1, ZNF395, JAG2, LOC102724428, TRIB1, MARCKS, COA7, CTSC, COPA, ZNF618, PPP3CA, ARHGAP42, AFG3L2,
ZFP36L2, TDRD15, CPOX, NAB2, INSR, ST3GAL1, SPRY1, IMPDH2, MPZL1, METTL17, SMARCD2, TAF4, FMN1, SMARCC1, PSD3, GLRA3, CREG1, RNF24, CCDC51, TAC4, TNFSF18, MPRIP, DENND4B, FOLR2, GPC6,
TRIM56, CALD1, ANGEL2, MLLT6, FAM9B, CSDE1, OGFR, NUP214, GFM2, STC1, BTG1, ANKH, EPB41, NOB1, CSRNP1, TRIT1, GCH1, SLIT2, SGK1, LONP2, BRD3, BRIP1, NSD1, PRICKLE2, CREB3L1,
ALX4, HLA-DQB2, GANAB, ITGA11, CAMSAP1, PYGL, SETD5, KCTD3, NAT10, MGAT5, SLC44A1, GPSM1, FTO, NBPF14, RPL7A, COL13A1, AGRN, ARHGAP23, COL1A1, WDR48, CLMP, FBXO25, TFAP4, PFKFB3, DARS2,
MMS19, IRAK3, PLEKHA4, KDR, GSR, RALGPS2, GREB1, MBTPS2, AMIGO2, MAP4, BOD1L1, SRC, YLPM1, SCCPDH, KYNU, CSNK2A2, ACSL5, HAS2, IGSF9B, TRPV2, MNT, PDK4, CLCN7, EHMT2, ENO2,
CASK, RPS11
